ETC-206_SW 900
Homo sapiens, Harmonizome dataset Tahoe Therapeutics Tahoe 100M Perturbation Atlas

ETC-206 perturbation in SW 900 cell line (Tahoe Therapeutics)

Set type: drug perturbation
Association: gene-drug perturbation associations by differential expression of gene following drug perturbation
Measurement: gene expression by RNA-seq

Increased expression (100):
ASPH, TXNIP, POTEF, HIVEP2, PHLDA1, APLP2, BNIP3, TMEM156, ENO1, HIPK2, EIF4A1, CDH11, MCL1, PPP1R15A, LOC102724023, ATP2B1, TCIM, ENO2, GRB10, IFI44L, PITPNC1, B2M, MYL6, FOS, RASAL2,
SVIL, MYOF, AKAP12, CTNNB1, TPM3, NTN4, FAT1, HSP90AA1, SMAD3, SEPTIN9, NFE2L1, VEGFA, DOCK5, RPL3, NPM1, PCBP2, MYH9, STC2, PKM, ITGA3, PLIN2, LTBP1, CRIM1, CAMK1D, TIMP1,
SFTPA2, BCL9L, PAG1, GALNT2, AHNAK, NR3C1, HSPA8, EIF2AK2, MLPH, IMMP2L, FOSB, ATP9A, ITGAV, FAM13A, VEGFC, TSHZ2, FTH1, AGPAT4, NFATC2, NOTCH2, GPATCH2L, FLRT2, TSC22D1, TIPARP, CCSER1,
ACTG1, SLC2A1, CTSB, SOX9, PCDH7, SSBP2, FLNA, EFNA5, SEMA4A, NT5E, ITGB4, MAPKAPK2, DNAJC5, NBEA, AREG, ECE1, UACA, ANGPTL4, RND3, MGAT5, KIDINS220, DPY19L1, FOSL1, SGMS2, PARP14

Decreased expression (100):
- HSPA5 (heat shock protein family A (Hsp70) member 5)
- PTGS2 (prostaglandin-endoperoxide synthase 2)
- GAPDH (glyceraldehyde-3-phosphate dehydrogenase)
- HSP90B1 (heat shock protein 90 beta family member 1)
- CYP1B1 (cytochrome P450 family 1 subfamily B member 1)
- CANX (calnexin)
- PTMA (prothymosin alpha)
- SQSTM1 (sequestosome 1)
- CXCL8 (C-X-C motif chemokine ligand 8)
- FN1 (fibronectin 1)
- TPT1 (tumor protein, translationally-controlled 1)
- VCL (vinculin)
- RPS6 (ribosomal protein S6)
- HLA-B (major histocompatibility complex, class I, B)
- ERO1A (endoplasmic reticulum oxidoreductase 1 alpha)
- SPAG9 (sperm associated antigen 9)
- RBPJ (recombination signal binding protein for immunoglobulin kappa J region)
- GNAS (GNAS complex locus)
- TMSB10 (thymosin beta 10)
- H1-0 (H1.0 linker histone)
- KDM3A (lysine demethylase 3A)
- GOLGA4 (golgin A4)
- IER3 (immediate early response 3)
- LCORL (ligand dependent nuclear receptor corepressor like)
- NAMPT (nicotinamide phosphoribosyltransferase)
- TAS2R14 (taste 2 receptor member 14)
- ARID4B (AT-rich interaction domain 4B)
- SEC31A (SEC31 homolog A, COPII component)
- ARL6IP1 (ARL6 interacting reticulophagy regulator 1)
- GBE1 (1,4-alpha-glucan branching enzyme 1)
- HDLBP (high density lipoprotein binding protein)
- ANKHD1 (ankyrin repeat and KH domain containing 1)
- ELL2 (elongation factor for RNA polymerase II 2)
- SUCO (SUN domain containing ossification factor)
- HIF1A (hypoxia inducible factor 1 subunit alpha)
- RPS24 (ribosomal protein S24)
- AP3B1 (adaptor related protein complex 3 subunit beta 1)
- FTL (ferritin light chain)
- CEP350 (centrosomal protein 350)
- RPL26 (ribosomal protein L26)
- OGA (O-GlcNAcase)
- TMEM263 (transmembrane protein 263)
- POLR2A (RNA polymerase II subunit A)
- CENPF (centromere protein F)
- ITGA1 (integrin subunit alpha 1)
- SYT1 (synaptotagmin 1)
- CPEB4 (cytoplasmic polyadenylation element binding protein 4)
- HNRNPH1 (heterogeneous nuclear ribonucleoprotein H1)
- S100A6 (S100 calcium binding protein A6)
- TMEM165 (transmembrane protein 165)
- ACBD3 (acyl-CoA binding domain containing 3)
- BIRC6 (baculoviral IAP repeat containing 6)
- RBM39 (RNA binding motif protein 39)
- AHR (aryl hydrocarbon receptor)
- RPL35A (ribosomal protein L35a)
- RABGEF1 (RAB guanine nucleotide exchange factor 1)
- OSMR (oncostatin M receptor)
- RRBP1 (ribosome binding protein 1)
- GFPT1 (glutamine--fructose-6-phosphate transaminase 1)
- KDM5B (lysine demethylase 5B)
- ARF1 (ARF GTPase 1)
- MON2 (MON2 regulator of endosome-to-Golgi trafficking)
- PABPC1 (poly(A) binding protein cytoplasmic 1)
- ZCCHC7 (zinc finger CCHC-type containing 7)
- NDRG1 (N-myc downstream regulated 1)
- MARCHF6 (membrane associated ring-CH-type finger 6)
- EPS8 (EGFR pathway substrate 8, signaling adaptor)
- RAB1A (RAB1A, member RAS oncogene family)
- CALU (calumenin)
- TMSB4X (thymosin beta 4 X-linked)
- AFF4 (ALF transcription elongation factor 4)
- IRF2BP2 (interferon regulatory factor 2 binding protein 2)
- VMP1 (vacuole membrane protein 1)
- RAB2A (RAB2A, member RAS oncogene family)
- RPLP1 (ribosomal protein lateral stalk subunit P1)
- SPDYA (speedy/RINGO cell cycle regulator family member A)
- ASH1L (ASH1 like histone lysine methyltransferase)
- WDR45B (WD repeat domain 45B)
- RPL38 (ribosomal protein L38)
- BLZF1 (basic leucine zipper nuclear factor 1)
- NRG1 (neuregulin 1)
- MKI67 (marker of proliferation Ki-67)
- SCD (stearoyl-CoA desaturase)
- ZNF217 (zinc finger protein 217)
- HM13 (histocompatibility minor 13)
- RPS5 (ribosomal protein S5)
- P4HA2 (prolyl 4-hydroxylase subunit alpha 2)
- RPS21 (ribosomal protein S21)
- MTDH (metadherin)
- TM4SF1 (transmembrane 4 L six family member 1)
- RPL34 (ribosomal protein L34)
- PDIA3 (protein disulfide isomerase family A member 3)
- IFI16 (interferon gamma inducible protein 16)
- GNB1 (G protein subunit beta 1)
- TPR (translocated promoter region, nuclear basket protein)
- RPS29 (ribosomal protein S29)
- SLC25A37 (solute carrier family 25 member 37)
- ZMYND8 (zinc finger MYND-type containing 8)
- CLINT1 (clathrin interactor 1)
- RPS6KC1 (ribosomal protein S6 kinase C1)
